Gene set: Ipriflavone-1500 mg/kg in CMC-Rat-Liver-5d
Species: Rattus norvegicus
Database: Enrichr library DrugMatrix
Set type: genes differentially expressed in rat or human cells and tissues after a compound
Resource: https://ntp.niehs.nih.gov/drugmatrix/

Up-regulated or higher (316):
Ppm1b, Tpsb2, Pbld1, Nrbp2, Sod1, Cavin3, Atad3a, Ube2g2, Dennd5a, Lrp11, Atp5mc1, Cyp2c6, Cyp7a1, Prodh2, Cebpa, Rdh16, Slc25a25, Psmb7, Cyp2c22, Nr1h4, Zfp189, Pmpca, Mat1a, Gamt, Khk,
Bag3, Ctsl, Ppm1a, Gls2, Cyp1a2, Fmo5, Il6r, Mrpl16, Gc, Hpn, Rack1, Nqo1, Ndufs6, Acat1, Kgd4, Tmem14c, Acsm2, Adh1c, Stmp1, Sec11a, Vkorc1, Clu, Cpt1a, Tob2, Agxt2,
Trak2, Atosa, Cisd1, Ahcy, Serpina3c, Plekhf1, Minpp1, Slc37a4, Nudt4, Cyb5a, Txn1, Timm13, Rapgef5, Acox2, Rps15, Etf1, Akr1d1, Chka, Herpud1, Serpind1, Klkb1, Vmp1, Ube2b, Gldc, Pkdcc,
Srsf5, Adi1, Rheb, Slc38a2, Atp5f1d, Rpl10a, Tsku, Slc38a3, Abcb11, Lamtor2, Irak1, Pdlim1, Psma1, Fmo3, Sdhb, Ntmt1, Uox, Tor1aip1, Crat, Nr1i2, Tst, Vps25, Crot, Arl8b, Tm4sf4,
Serpina3n, Polg2, Nme2, Rpl10, Ndufb11, Sec22b, Aox1, Cycs, Atp5po, Acta2, Me1, Mrpl17, Cd36, Gdi2, Azgp1, Arf5, Hoga1, Bcap31, Nr0b2, Hypk, Ndufa10l1, UGT1A6, Tnfsf12, Kti12, Ethe1,
Cox7b, Hmox1, Pttg1ip, RGD1561181, Pgrmc1, Mcee, Ubald1, Clpx, Srm, Wdr12, Pck1, Nit2, Slc2a2, Selenop, Furin, Slc27a2, Rpl39, Pdk1, Abhd14b, Psmc4, Ugt2b15, Lamtor1, Rpl23, Rpl12, Ppan,
Degs1, Acaa1b, Srsf11, Inmt, Atp5mc3, Gstt3, Ces1e, Cope, Snx5, Plg, Pnpla2, Mbl1, Tmt1a, Acadl, Retreg1, Mrpl32, Ehhadh, Csad, Ppp4r3a, Akr1a1, Pemt, Dhtkd1, Vps29, Cyp2e1, HSD3B,
Tpt1, Dcxr, Gclm, Selenof, Cept1, Cldn3, Tmem205, Eif4a1, Cdc50a, Prdx1, Bri3, Rpsa, Gstm1, Gsta3, Sds, Ephx1, Sqor, Gpat4, Tarbp2, Dio1, Cd14, Cyp1b1, Cyp3a23-3a1, Ndufa5, C5h1orf210, Cyp51,
Acaa2, Btf3, Spcs3, Nob1, Mfsd2a, Uqcrc2, Comt, Cdc42ep4, Rbbp7, Timcc, Tnfrsf12a, Pccb, Rnf139, Atp1b1, Acadm, Gsta2, Cstb, Tmem223, Psme2, Nherf1, Naxd, Emc3, Cd302, Apoc1, Psma5,
Dstn, Lurap1l, Cpb2, Lamp1, Nme1, Ca3, Phb2, Atp5pb, C1qbp, Hrg, Nipsnap1, Dhrs1, Nupr1, Ugdh, Pex11a, Sod2, Ppp2ca, Acox1, Sar1b, Nudt21, Hspe1, Reep6, Bckdhb, Pcca, Psmb3,
Gckr, Pef1, Ndufb8, Gck, Hmgcr, Ppcs, Ldhal1, Stat3, Timm23, Use1, Enc1, Atp5mc2, Retsat, Mgst1, Hspb8, Ppp1r3c, Psme1, Orm1, Mrps25, Sdhd, Acads, Acadvl, Grhpr, Scp2, Hadhb,
Zfp354a, Rab5if, Lsr, Mtch2, CES5, Cops4, Psmc2, Ivns1abp, Apoa5, Cpt2, Macrod1, Cdv3l1, Tat, Hsd3b7, Decr1, Npm1, Stap2, Ncln, Haao, Mtarc1, Shmt2, Cdo1, Hacl1, Rps19, Mrps23,
Ppp3r1, Adtrp, Grpel1, Rnf8, Acsl4, Hp, Ephx2, Apcs, Cmbl, Psmd9, Psmd3, Fgf9, Hadh, Sephs2, Bsg

Down-regulated or lower (284):
Aadat, Abcc6, Abhd2, Abhd8, Abi1, Acly, Adhfe1, Adipor2, Adss2, Akap17a, Akap4, Akr1c14, Alad, Alb, Alcam, Aldh3a2, Aldh6a1, Amfr, Ang, Ankrd13c, Anp32e, Apoa1, Apoa2, Apoe, Araf,
Arg1, Arhgef19, Asgr1, Asic3, Atf3, Atp5f1a, Atp6ap2, Atp6v1a, Avpr1a, Bach1, Banf1, Btg2, C13h1orf115, C18h18orf32, C1s, C3, C4bpb, C9, Canx, Ccdc126, Ccdc47, Ccl6, Cd63, Cd74, Cdc42,
Cdh1, Cdh17, Ces1c, Cfi, Churc1, Cisd3, Clcn1, Clec4f, Clp1, Clta, Coa5, Copz1, Creld2, Crym, Csrp1, Ctsf, Cxcl12, Cxxc5, Cyp2c11, Cyp3a18, Cyp3a9, Cyp4f6, Dab2ip, Ddc, Depp1,
Dgat2, Dmgdh, Dnajc3, Dnajc9, Dpp4, Echs1, Eef1b2, Esd, Etfb, F10, Fabp7, Fads1, Fbxo9, Fcgrt, Fcna, Fetub, Ftcd, Fth1, G0s2, G6pc1, Gabarap, Gadd45a, Gbe1, Ghdc, Gk,
Glod5, Glul, Gnmt, Grn, Gucy1b2, Gusb, H1f0, Hal, Hao2, Hectd1, Hibadh, Hmga2, Hmgn1, Hsd17b10, Hsd17b6, Hspa5, Ibsp, Icam1, Id2, Id3, Idi1, Ikzf5, Inhbe, Insig2, Isca2,
Itih3, Itih4, Jchain, Jun, Kank1, Kcna2, Kdelr1, Kdelr2, Kynu, Lamp2, Larp4b, Lcat, Lipc, Lman1, LOC100125365, LOC685548, Ltbp4, Lypla2, Magt1, Maob, Map2k5, Marchf6, Mgat3, Mgat4b, Mmp2,
Mpnd, Mpp1, Mrfap1, Mrpl18, Mrps33, Mrps5, Msmo1, Mvd, Napa, Nfe2l2, Nfib, Nlgn2, Nlrp6, Notch2, Nrep, Osgin1, Pabir1, Pacc1, Pah, Papss2, Pdia3, Pdia4, Pecr, Pex13, Pgam1,
Pgap6, Phlda3, Pigr, Pkig, Plpp3, Pmvk, Pnrc1, Pon1, Pon2, Popdc2, Prkd3, Proc, Prph, Psma4, Psmb4, Psmd2, Psmd4, Psph, Ptpn11, Pts, Pxmp2, Rab11b, Ran, Rarres2, Rbp1,
Rcbtb2, Reln, Rida, Rnase4, Rpl29, Rpl35a, Rpl6, Rps11, Rps17, Rps3a, Rps8, Rreb1, Rsrc2, RT1-Da, Sc5d, Sdc2, Sdf2l1, Secisbp2l, Serping1, Serpini2, Sert1, Slc19a2, Slc22a18, Slc25a30, Slc34a2,
Slc39a8, Slco2b1, Smad5, Smpd1, Snrpel1, Son, Sparc, Spp2, Sptbn1, Srd5a1, Srrm2, Ssna1, St3gal6, Stac3, Stard7, Stat2, Stmn1, Sts, Stt3b, Sub1, Sult1a1, Sult1e1, Sult2a1, Swi5, Sypl1,
Syvn1, Tacr1, Tardbp, Tbca, Tcp1, Thada, Timm8a1, Tln2, Tmed7, Tmed9, Tmem135, Tmem150a, Tmem183a, Tmem97, Tmpo, Tpcn1, Tram1, Trappc1, Tsc22d1, Tspan31, Ttn, Ubqln1, Ugp2, Upb1, Uqcrh,
Urah, Urod, Vps51, Vtn, Wfdc2, Xpo7, Zfand6, Zfp36l1, Zfp644
